Organism: Homo sapiens
Source: Enrichr library Sciplex Drug Perturbation Signatures 2025
Set type: genes differentially expressed after treatment with a drug or compound
Resource: https://jaspar.elixir.no/

Up-regulated or higher (500):
ABHD2, ABL1, ACIN1, ACTG1, ACTN1, ACTN4, ACTR2, ADAM17, ADAM9, ADGRA3, ADGRG6, ADH5, AFF4, AGR2, AHNAK2, AKIRIN1, AKR1B10, ALDH1A1, ALDH3A1, ALDH3A2, ALG3, ANXA1, AP1S3, APRT, APTX,
ARHGAP17, ARHGAP26, ARHGAP35, ARL3, ARL6IP5, ARPC2, ASTN2, ATF7IP, ATP1B1, ATP5F1A, ATP5F1B, ATP5MJ, ATP6V1A, ATRAID, AUP1, B2M, B4GALT4, BASP1, BBX, BCL2L1, BCLAF1, BDNF, BICC1, BID, BMPR1B,
BMS1, BPTF, BRK1, BSG, BTN3A3, CACNA1D, CADM1, CADM2, CAMK2N1, CAMKMT, CAND1, CANT1, CAPNS1, CAPRIN2, CCND1, CCNI, CCT7, CD109, CD151, CD81, CDC42BPA, CDIPT, CDK6, CDPF1, CEACAM6,
CEBPZ, CEMIP, CHD6, CHD7, CIAO1, CLCF1, CLCN7, CLDN1, CLDN2, CLIC1, CLINT1, CLOCK, CMTM6, CNOT1, COG5, COL4A5, COL4A6, COL5A2, COPB1, COQ8B, CPSF1, CRIM1, CRIP2, CRTAP, CTDSPL,
CUL5, CXCL5, CYFIP2, CYP24A1, CYP2S1, DAD1, DAPK1, DARS1, DCUN1D4, DDX17, DENND3, DFFA, DGKD, DHCR7, DHX36, DNAJB12, DNAJC10, DNAJC22, DUSP4, EEF2, EFR3A, EGFR, EI24, EIF2S3, EIF3K,
EIF5AL1, EMP3, ENC1, ENO1, ERC2, ERCC3, ERGIC1, ERH, ERLEC1, ESCO1, ESYT2, EVA1C, FAABTP, FAHD1, FAM107B, FAT1, FDXR, FKBP10, FKBP14, FKBP3, FLII, FLNA, FLRT3, FMN1, FNDC3B,
FTH1, FXYD5, GABRB3, GALNT1, GAPDH, GDA, GINM1, GLRX3, GLS2, GNAQ, GOLGA3, GOLGA4, GPAA1, GPD2, GPS1, GPX2, GRAMD1B, GRINA, H1-10, H2AZ1, H2AZ2, H3-3B, HERC2, HEXB, HLA-E,
HMGA1, HMGCS1, HNRNPA1, HNRNPR, HNRNPU, HSP90AB1, HSPA8, ID1, IDH1, IER3, IGFBP3, IGFBP4, IGFBP6, IGSF11, INPP4B, IPO5, IRF2BPL, IRS2, ITGA3, ITGB1, ITGB4, ITGB5, ITM2B, ITPK1, JAK2,
JUP, KCTD1, KDELR1, KDM4B, KDSR, KIFC3, KLHL18, KPNA6, KRT18, KRT19, KRT4, KRT7, KRT8, KRT81, LAPTM4A, LAPTM4B, LDHA, LDHB, LIMCH1, LMBR1, LMNA, LOC112694756, LONRF2, LPGAT1, LRP10,
LRP12, LRP1B, MAML2, MAN2A1, MAP2K2, MAP2K5, MAP3K21, MAPK10, MAPK1IP1L, MBOAT7, MBTD1, MBTPS2, MCFD2, MCM3AP, MDM2, MDN1, MED14, MICAL2, MICOS10, MIEN1, MIGA1, MIPOL1, MON2, MTCH2, MTCL1,
MTHFD1, MTHFD2, MTX2, MUC5AC, MUC5B, MUSK, MYADM, MYCBP2, MYDGF, MYOF, NCBP3, NCEH1, NDUFS5, NF1, NFIB, NIPSNAP1, NME7, NOC3L, NOL10, NOSTRIN, NPTN, NPTX1, NQO1, NRG1, NTS,
NUDT21, PA2G4, PABPC1, PAIP2, PAPPA, PAQR5, PARM1, PCNA, PCNX4, PCSK5, PCYOX1, PDCD5, PDE7B, PDLIM5, PDZD8, PEG10, PFN1, PGK1, PHB2, PHF23, PHPT1, PI4KA, PITPNA, PKM, PLD3,
PLIN4, PLS3, PLSCR4, POFUT1, POGLUT1, POLR1A, POLR2L, PON2, POTEF, PPIB, PPP6R3, PRAG1, PRICKLE2, PRKX, PRPSAP2, PRRC2C, PRSS23, PSME1, PTEN, PTP4A2, PTPRM, PVR, PYGB, RACK1, RBM26,
REV3L, RHOC, RIN2, RINT1, RNASEK, RNF145, RNF217, RNF7, RNPEPL1, RO60, ROCK2, RORA, RPL12, RPL15, RPL19, RPL30, RPL34, RPL38, RPL4, RPL6, RPL7A, RPL7L1, RPL8, RPS16, RPS19,
RPS2, RPS21, RPS24, RPS27A, RPS3, RPS6KB2, RPS7, RSL1D1, RUVBL1, S100A10, S100A4, S100A6, SARAF, SCAF1, SCD, SDC1, SEC24A, SEMA3C, SEPTIN11, SEPTIN9, SERGEF, SERINC3, SET, SETX, SFT2D2,
SH3GLB2, SIGMAR1, SIRT7, SKIC3, SLC12A2, SLC17A5, SLC25A37, SLC25A5, SLC2A6, SLC35B2, SLC35F3, SLC38A1, SLC38A2, SLC38A6, SLC39A14, SLC39A6, SLC3A2, SLC4A7, SLC71A2, SLC7A11, SMAD3, SMC1A, SMOC1, SNX14, SNX19,
SOD1, SOX9, SPAG1, SPATA6L, SPINT2, SQLE, SRFBP1, SRGN, SRP14, SSB, SSR2, SSR3, SSRP1, STEAP2, SUGCT, SYT1, TACC1, TACC2, TANK, TEAD2, TECPR1, TESC, TFPI2, TFRC, TGFBRAP1,
THAP4, THSD7A, TIGAR, TLE1, TLE5, TLR1, TM4SF1, TM4SF18, TM4SF4, TM7SF3, TMEM106B, TMEM135, TMEM184C, TMEM97, TMSB10, TMTC3, TNFAIP1, TNFSF15, TNRC18, TNS3, TNS4, TOB1, TOGARAM1, TOMM20, TOMM6,
TOR1AIP1, TPI1, TPM2, TPST1, TPT1, TRAPPC1, TRIM28, TRIM5, TRIP11, TRUB2, TSPAN14, TSPAN4, TTC13, TTC3, TUBA1B, TUBA1C, TUBB, TUBGCP2, TVP23B, TWF1, U2SURP, UBA1, UBB, UBC, UBE2H,
UBE2M, UBL4A, URB1, USP40, USP7, USP9X, VGLL4, VIM, VKORC1, VPS13C, VPS25, VPS54, WASF2, WNT7B, YBX3, YWHAB, ZBED5, ZBTB38, ZC3H13, ZFAND5, ZFP36L1, ZNF106, ZNF148, ZNF518A, ZNF827

Down-regulated or lower (500):
RPRD2, GRAMD1A, CMSS1, SPIDR, NEDD4, UBE2K, ANXA2, CTCF, MCM4, PHF21A, MAP2K4, DDX46, NUP210, HERC4, RANBP17, CLIP2, ST3GAL3, CFDP1, PRKD3, KCNQ5, CYP20A1, ACACA, SEPTIN6, FBXO17, DSTN,
MARK3, NAP1L1, SETD5, AGO2, RALY, TNFAIP8, SLC23A1, WNK1, OPHN1, ELF3, KPNB1, DOCK10, FBXO34, UNK, BLTP3A, TBC1D5, THADA, MAML3, CNNM2, BDP1, DENND1A, CAMK2D, HM13, ATP2A2, AKR1C1,
ASPM, BRAF, KNTC1, RPLP0, ATXN2, MEGF9, GMCL1, SUPT16H, P3H2, BRCA1, CACNA2D1, TAOK3, DEK, GOSR1, CAPRIN1, MPHOSPH9, SLMAP, MYO5C, PLEKHA6, SPATS2L, NRF1, ANAPC16, TYW1, ELF2, SLTM,
NUMB, GALNT15, CTBP2, CHPT1, PTPRS, VRK1, MRE11, BRIP1, STK4, STRN, AKR1C2, TANC1, LATS2, VRK2, KRIT1, NUP107, DYNC1H1, USP53, KDM2B, GON4L, GSR, ABCC2, PARN, COX5A, WDFY3,
UGDH, ZNF644, MRTFA, USP32, CHD1L, KLHL15, PLD5, DHDDS, LRBA, SH3PXD2A, ANXA4, SRRM2, SMG6, ZSCAN5A, UBXN4, PRKCA, TAF1B, CENPF, MGAT5, LPP, WWOX, NUP153, RB1CC1, PHIP, LSAMP,
TPD52, TFCP2, COG7, NT5C2, FTL, SESTD1, FBXO11, GPATCH8, TBC1D22A, DERA, DIAPH2, RNASE3, MTA3, ZMYM4, KMT2C, XRN2, KCMF1, ARIH1, DENND5A, CDK13, MIS18BP1, KIF18B, ZNF609, TOP2A, BLM,
PDGFD, NSD2, UBE2O, ZRANB3, QRICH1, ACER3, EHBP1, LARP4B, CUL3, GPCPD1, AVL9, MORF4L1, CFH, LARGE1, FANCI, SIPA1L3, MAP4, CKAP4, ZNF638, RPL13A, HECTD4, TGFBI, ARL4C, USP34, RNF213,
ARHGEF28, SREBF1, NCOA2, PDE4D, RUFY1, POLK, SCMH1, PUM2, PHF14, PPP4R1, HIBCH, PLEKHA5, CLIP1, SANBR, MICAL3, TXNRD1, FGD6, MTUS1, RNF43, ABCC3, NEBL, SPC25, NIPBL, CASP8AP2, SLC1A5,
LLGL2, MKI67, RBPMS, RPS6KA3, TBL1X, NBEA, XRCC5, IPO7, CHD8, ZNF146, MYO1D, TBL1XR1, HSP90AA1, TMCC1, MYO10, PTGR1, RBFOX2, TCF20, CAMSAP2, ALG8, PRR14L, MRPS18B, CELF1, LRP6, FLNB,
DST, PLCB4, PLCB1, STXBP5, BCAS3, MLLT3, B4GALT5, IQGAP1, ADNP, PHGDH, FGG, GLIS3, AKAP13, ABCC1, MLXIP, RPS15, MIA3, ADCY8, UTY, GCLC, SLC25A2, NFIA, ABHD3, XPO1, ZMYM2,
CCDC57, NSMCE2, RBM5, APP, ATXN1, TNFRSF1A, HSPA9, GTF2IRD1, NEDD4L, COA1, SRPK2, MASTL, CDC25C, ZZEF1, FBL, EXT1, DNM1, CEP112, SRGAP1, PROC, PDE7A, SNX4, ELOF1, MAP3K2, KYNU,
FAF1, ABL2, PACS1, LRMDA, CCNT1, PIK3CB, MBNL1, ITSN2, RNF216, NAE1, G2E3, USP3, CENPK, SCAF8, ATAD2, PSD3, RAB10, ICE2, PKN1, UHRF2, MGLL, TRIM37, RPLP1, RTTN, PACSIN2,
EPC2, PPP2R5C, MYO1E, ARHGAP5, PCCA, FGB, MGST1, SERINC5, KANSL1, BTBD7, MLPH, TRIO, RNF19A, PHACTR4, RPS8, SYNE2, AKAP12, POLA1, PCDHB16, DHRS3, MAST2, PTK2, LGALS3BP, LTBP1, SMCHD1,
DOCK5, PDE3A, TM9SF4, PCDH9, IL18, PMEPA1, PDE10A, MAP3K20, RAD51B, GRIPAP1, RBM20, SLC39A11, SH3KBP1, SBF2, MARCHF6, APBB2, ATXN7L1, FUBP1, YY1, TCF12, CARMIL1, ELMO1, FOXK2, CMIP, RHPN2,
FANCA, YWHAE, FGA, METTL16, PDE8A, FGFR1, EPHX1, R3HDM1, MED13, KCNT2, PHC3, TPR, FMNL2, AGAP1, SLC20A2, SNAP25, COL18A1, PIR, TNKS2, RFX3, SUMF1, MSRB3, DNAJC1, MICU1, PKP4,
DLG5, GBE1, UBE2D2, USP14, CP, IPO9, PAFAH1B1, DIAPH3, ZNF367, PRKDC, GULP1, UBE3C, CERS6, RAP1B, PARD3B, RAI1, MAP1B, ATAD5, ZBTB20, GCLM, RRBP1, ZFAND3, SPTBN1, AKT3, R3HDM2,
PRRC2B, ERMP1, ANKRD28, CNTN1, CPNE8, CENPP, ZFHX3, ARHGAP11B, GPBP1, FOSL1, SHANK2, CA12, TNRC6B, EML4, GFPT1, TBC1D8, GNPDA1, CPPED1, PAK4, YWHAZ, RABGAP1, ZFP64, SUPT6H, UBE2B, ASAP1,
FN1, FBXW11, TRAF3, UBAP2, MCM8, ANK3, DIPK1A, TENT2, CYP4F3, PDE4B, NUP54, DENND4A, NCOA3, ERC1, JMJD1C, FARP2, FAM168A, USP54, MIA2, ASPH, WAC, SMYD3, NUP160, CDC123, TNPO1,
RBM47, IGF1R, PTPRJ, PARD3, ZFX, MYO19, MLLT10, SREBF2, BIRC6, ANKRD17, NFE2L2, CKAP5, ENOSF1, CLASP1, ZZZ3, TUBD1, SRSF4, LRP5, TAF15, SIK3, RICTOR, IGF2BP3, DHX57, SMIM44, GPC6,
KLF12, SCN9A, NPRL3, STRN3, EIF4G3, INVS, GEN1, SQSTM1, KHDC4, OLA1, RPS6KC1, RBM6, TTC28, GNB1, PAWR, ATAD2B, MSH2, PBX3, IGSF1, MKLN1, CYRIB, KIF3C, GTF2I, CSPP1, XPO6

Set: A549 CERDULATINIB 10UM 24H
